Organism: Homo sapiens
Source: Harmonizome dataset Tahoe Therapeutics Tahoe 100M Perturbation Atlas
Set type: drug perturbation
Association: gene-drug perturbation associations by differential expression of gene following drug perturbation
Measurement: gene expression by RNA-seq

Increased expression (100):
FN1, NRG1, PTGS2, CANX, CYP1B1, HSPA5, HSP90B1, SQSTM1, ASPH, EXT1, GAPDH, GLIS3, P4HB, STC2, TRIO, GRB10, PHLDA1, ITGA1, SYT1, AHR, CD109, ERO1A, NRP1, SFTPA2, HIPK2,
ENO1, FNDC3B, CDH11, FTH1, ZC3HAV1, RUNX2, P4HA1, ARHGAP35, MYH9, ABCA1, PLOD2, VCL, GNPDA1, LOC112694756, BIRC6, PGK1, ATP2B1, PDE4D, POLR2A, KCNQ5, EFNA5, KCNMA1, TBC1D8, ERRFI1, TXNIP,
PKM, GLUL, GFPT1, HDLBP, NPAS2, CALR, RNF213, ACTN4, HLA-B, MAP4K4, TXNRD1, CTNNB1, RTN4, PRELID2, PLIN2, RAI14, DST, HMGA2, ETV6, COPA, CALU, PLEKHA5, RBM39, AHRR, LRBA,
LDHA, YWHAZ, STAT1, SMURF2, TAS2R14, UBR5, UBE2H, TTC28, FBXO11, AEBP2, YWHAE, AGAP1, FBXW11, ABL2, TBC1D22A, PARP14, PTK2, SEC31A, MBD5, HPCAL1, KDM3A, EZR, AHNAK, PLCB1, CTNNA1

Decreased expression (100):
MT2A NPM1 RPS12 HSP90AA1 RPL37A RPS6 VIM RPL9 RPL26 CENPF PRRC2C B2M ITGA2 TMEM165 RPS19 RPL12 RPS2 RPS8 RPS3 NAP1L1 KTN1 EIF5B NAMPT LUC7L3 S100A6
BIRC3 RPL37 RPLP1 RPS16 RPLP2 UQCRB RPS27A TAF1D RPL11 CBX3 RNF145 RPS27 GCC2 LRRFIP2 RPL36 RPS29 ASPM RPL19 RPS17 LDHB ATP5F1E RPL18 HDGF TNFAIP2 SERF2
RPL7A PSMA7 RPL7 RPL5 COX6C RPL21 RPL30 PPHLN1 RBM25 SEC62 CD44 FOSL1 PDCD5 SET BUB3 LGALS1 CKAP2 RPS25 RPS20 SEMA3C PNN RPL17-C18orf32 NACA CCL20 NUP58
FAU RO60 HIVEP2 CXCL8 RPL8 HSP90AB1 NFKB1 RPL27 ATP2B4 RPS21 LYN COXFA4 CSNK1E HSPD1 RPS23 CHCHD2 IGFBP7 RPL38 S100A9 BNIP3 TOMM7 TMF1 MAP3K8 ATP5MK ACTR2

Gene set: Sivelestat (sodium tetrahydrate)_SW 900
Sivelestat (sodium tetrahydrate) perturbation in SW 900 cell line (Tahoe Therapeutics)
